Organism: Homo sapiens
Source: Enrichr library LINCS L1000 Chem Pert
Set type: genes differentially expressed after treatment with a drug or compound
Resource: https://clue.io/

Up-regulated or higher (32):
- ADAM23 (ADAM metallopeptidase domain 23)
- ADGRA2 (adhesion G protein-coupled receptor A2)
- ALOX12B (arachidonate 12-lipoxygenase, 12R type)
- AMBRA1 (autophagy and beclin 1 regulator 1)
- AMD1 (adenosylmethionine decarboxylase 1)
- APOE (apolipoprotein E)
- ARL1 (ARF like GTPase 1)
- ASMT (acetylserotonin O-methyltransferase)
- BCL6 (BCL6 transcription repressor)
- CASP10 (caspase 10)
- CD47 (CD47 molecule)
- COIL (coilin)
- DCAKD (dephospho-CoA kinase domain containing)
- DCLK1 (doublecortin like kinase 1)
- EED (embryonic ectoderm development)
- EIF4EBP1 (eukaryotic translation initiation factor 4E binding protein 1)
- FOLH1 (folate hydrolase 1)
- GABRG2 (gamma-aminobutyric acid type A receptor subunit gamma2)
- GUCY1A2 (guanylate cyclase 1 soluble subunit alpha 2)
- H2AC4 (H2A clustered histone 4)
- IL1B (interleukin 1 beta)
- IQGAP1 (IQ motif containing GTPase activating protein 1)
- KIFBP (kinesin family binding protein)
- LAGE3 (L antigen family member 3)
- MBTPS1 (membrane bound transcription factor peptidase, site 1)
- NR1H2 (nuclear receptor subfamily 1 group H member 2)
- PAFAH1B3 (platelet activating factor acetylhydrolase 1b catalytic subunit 3)
- PPP1R13B (protein phosphatase 1 regulatory subunit 13B)
- PRDX3 (peroxiredoxin 3)
- PTPRC (protein tyrosine phosphatase receptor type C)
- TCF12 (transcription factor 12)
- TGFBR2 (transforming growth factor beta receptor 2)

Down-regulated or lower (17):
- STAT5B (signal transducer and activator of transcription 5B)
- SHTN1 (shootin 1)
- TFDP1 (transcription factor Dp-1)
- EI24 (EI24 autophagy associated transmembrane protein)
- OXCT1 (3-oxoacid CoA-transferase 1)
- GPR25 (G protein-coupled receptor 25)
- CNIH1 (cornichon family member 1)
- MYL9 (myosin light chain 9)
- SKIC2 (SKI2 subunit of superkiller complex)
- GPATCH3 (G-patch domain containing 3)
- MTCL1 (microtubule crosslinking factor 1)
- DAXX (death domain associated protein)
- CRELD1 (CRELD disulfide isomerase 1)
- ATP5MJ (ATP synthase membrane subunit j)
- AKT1 (AKT serine/threonine kinase 1)
- CIC (capicua transcriptional repressor)
- BAD (BCL2 associated agonist of cell death)

Gene set: CPC020 VCAP 24H-fludarabine-10.0
